Set: Dioxin Liver 1 GSE62902
Species: Mus musculus
Database: Enrichr library RNA-Seq Disease Gene and Drug Signatures from GEO
Study: GSE62902
Set type: genes differentially expressed between conditions of a GEO RNA-seq study
Resource: http://www.ncbi.nlm.nih.gov/geo/

Up-regulated or higher (497):
2900026A02Rik, A1bg, A1cf, Abat, Abca6, Abca8a, Abcb11, Abcb4, Abcc3, Abcd2, Abhd2, Abhd6, AC149090, Acad8, Acad9, Aco1, Acot3, Acot4, Acox2, Acsf2, Acsl1, Acsm1, Acsm5, Actb, Actg1,
Adh5, Adhfe1, Adipor2, AI314180, Ak2, Akr1a1, Akr1c14, Akr1d1, Aldh16a1, Aldh1a1, Aldh1a7, Aldh1l1, Aldh2, Aldh3a2, Aldh4a1, Aldh6a1, Aldh7a1, Aldh8a1, Aldh9a1, Angptl3, Aox1, Aox3, Aplp2, Apob, Apoe,
Apom, Aqp9, Arl6ip1, Arrdc3, Atp13a3, Atp5f1a, Atp5f1b, Atp5pb, BC089597, Bche, Bhmt2, Bltp3b, Bsg, C1ra, C3, C4b, C8a, C8b, Caprin1, Cat, Ccdc47, Ccs, Cd1d1, Cd302, Cd36,
Cd5l, Cd74, Cdh2, Cds2, Cers2, Ces1b, Ces1c, Ces1f, Ces1g, Ces2c, Ces2e, Ces3b, Cfb, Cfh, Cfi, Chchd2, Chdh, Clec4f, Clu, Coasy, Col14a1, Col4a3, Comt, Copa, Copb2,
Coq8a, Cox6a1, Cp, Cpb2, Cpox, Cpt1a, Creg1, Crot, Crp, Cth, Ctsb, Ctsc, Ctsd, Ctsh, Ctsz, Cxcl12, Cyb5a, Cyfip2, Cyp1a1, Cyp1b1, Cyp27a1, Cyp2a12, Cyp2a5, Cyp2c29, Cyp2c37,
Cyp2c38, Cyp2c40, Cyp2c23, Cyp2c50, Cyp2c54, Cyp2c68, Cyp2c69, Cyp2d9, Cyp2e1, Cyp2f2, Cyp2j5, Cyp3a16, Cyp3a41a, Cyp3a41b, Cyp3a44, Cyp4f14, Cyp4v3, Cyp7a1, Cyp8b1, Ilrun, Dbt, Dcn, Dcxr, Ddah1, Ddx3x,
Ddx5, Decr2, Deptor, Dhcr24, Dhdh, Dlst, Dmxl2, Dpp4, Dstn, Dtx3l, Dynll2, Echs1, Eef1a1, Eef1b2, Eef2, Egfr, Eif1a, Eif3a, Eif4a2, Eif4b, Eif4g1, Eif5, Eif5a, Elovl5, Enpp2,
Entpd5, Ephx1, Erap1, Erbb3, Esd, Esr1, Etnk1, F10, F11, F12, F13b, F2, F5, F9, Faah, Fabp5, Fah, Fbp1, Fbxw9, Fetub, Fga, Fmo3, Fn1, Fth1, Ftl1,
Gabarapl1, Gbp10, Gcdh, Gclc, Gclm, Gdi2, Ghitm, Gjb1, Gjb2, Gm10275, Gm28439, Gm28661, Gm42927, Ahcyl, Gm9800, Gnas, Gns, Gpcpd1, Gpld1, Gpt, Gpx1, Gsap, Gstm1, Gsto1, Gstp1,
Gstp2, Gstt3, Gstz1, Gulo, Gvin1, H2-Aa, H2-D1, H2-T23, H6pd, Hacl1, Hadh, Hadha, Hdlbp, Hectd2, Hjurp, Hnf4a, Hpgd, Hpx, Hrg, Hsd11b1, Hsd17b2, Hsd17b4, Hsd17b6, Hsd3b7, Hsp90ab1,
Hspa8, Hspa9, Hspd1, Htatip2, Idh2, Igf1, Igfals, Igtp, Iigp1, Il6st, Irgm2, Itgb1, Itih1, Itih2, Itih3, Itm2b, Ivd, Iyd, Krt8, Kyat3, Lamp1, Lap3, Lcat, Ldha, Ldhd,
Lgals9, Lifr, Lipa, Lmo7, Lonp1, Lonp2, Lpgat1, Lpin2, Lpl, Lrp1, Ly6e, Man2b1, Masp2, Mdh1, Tmt1a, Mfn2, Mfsd1, Mgll, Mia2, Mims1, Mmd, Mmp19, Morf4l1, Mpeg1, mt-Atp6,
mt-Nd4l, Mthfd1, Mtus1, Mug2, Mup-ps16, Mup10, Mup12, Mup13, Mup15, Mup16, Mup17, Mup18, Mup19, Mup2, Mup7, Mup9, Myo1b, Nags, Nbr1, Nedd4, Nfe2l2, Nipsnap1, Nptx1, Nr1i3, Nrep,
Nt5e, Nucb1, Oat, Os9, Osgin1, P4hb, Pabpc1, Pbld2, Pcp4l1, Pcx, Pcyox1, Pdha1, Perp, Pgap1, Pgk1, Pgm2, Pgrmc1, Phb1, Pigr, Plcg1, Plg, Plpp3, Plxnb2, Pomp, Pon1,
Por, Ppara, Ppm1k, Prdx3, Prkd3, Prlr, Proc, Prodh, Prpf8, Psap, Psma3, Psmd2, Ptgr3, Pttg1ip, Pzp2, Qsox1, Rab43, Rack1, Rdh16, Rdh7, Reep6, Reln, Rnf125, Rpl10, Rpl11,
Rpl12, Rpl13, Rpl13a, Rpl15, Rpl17, Rpl18a, Rpl21, Rpl23, Rpl27a, Rpl3, Rpl32, Rpl4, Rpl41, Rpl6, Rpl7, Rpl7a, Rpl9, Rplp0, Rplp1, Rps10, Rps13, Rps17, Rps18, Rps2, Rps24,
Rps27a, Rps3, Rps3a1, Rps4x, Rps5, Rps6, Rps8, Rps9, Rpsa, Rrbp1, Rtn4, Rxra, Sardh, Scp2, Sdha, Sdr42e1, Sec14l2, Sec16a, Selenbp1, Sema4g, Serinc1, Serpina10, Serpina1a, Serpina1b, Serpina1c,
Serpina1d, Serpina1e, Serpina3k, Serpina6, Serpind1, Serpinf2, Serping1, Shmt2, Sigmar1, Skp1, Slc16a7, Slc1a2, Slc22a1, Slc22a26, Slc23a1, Mup1, Slc27a5, Slc35d1, Slc38a6, Slc46a3, Slc6a12, Slc6a6, Smarca2, Sod2, Sord,
Sqstm1, Srpra, Srrm2, Suclg1, Suclg2, Sult5a1, Tapbp, Tapt1, Tcf4, Tcn2, Tdo2, Tfr2, Them7, Tm9sf2, Tmbim6, Tmem59, Tmem86b, Tmt1b, Tpt1-ps3, Trap1, Trf, Ttpa, Tubb4b, Txn1, Txnrd1,
Uba52, Ubb, Ubc, Ubr3, Ucp2, Ugdh, Ugt1a1, Ugt1a6a, Ugt1a9, Ugt2b1, Ugt2b34, Ugt2b35, Ugt2b36, Ugt2b5, Ugt3a2, Upb1, Upp2, Uqcrc2, Vcp, Vdac1, Vtn, Xdh

Down-regulated or lower (497):
Apoa1, Mcfd2, Bbox1, Ahsg, Aacs, Cpt2, H3f3b, Enpep, Etnk2, Gbe1, Qprt, Nucks1, Slc17a4, Apof, Rbp4, Fabp1, Phlda1, Asl, Etnppl, Rgn, Pla1a, Igfbp4, Srsf2, Akap8, Lars2,
Phf11c, Slc17a2, Sf3b1, Wfdc21, Tcim, Tmem150a, Acnat2, Mt2, Hmgcs2, Ugp2, Nat8f2, Ndufs4, Gc, Lpin1, Slc2a2, Cyp4a10, Dbp, Rgs16, Slc25a15, Gm28438, Hs6st1, Camk2n1, Apoa4, Shld2, Stard10,
Cobll1, Chd9, Apon, Fnip2, Cyth1, Paox, Gpi1, Aass, Hsd17b11, Haao, Entpd8, Apoa2, Mbnl1, Mug1, Acaa2, Bhlhe40, Ptp4a1, Paics, Gldc, Smg1, Gck, Acaca, Acsl3, Gm20708, Tram1,
Retsat, St3gal5, Acacb, Gapdh, Decr1, Cyb5b, mt-Co3, Acsl5, Uqcrb, Pdk1, Slc39a14, Hnrnpa2b1, Tspan12, Uqcrq, Fads3, Tle5, Slc35e2, Elovl2, Angptl8, Gpd2, Cbx3, Serp1, Hsp90aa1, Hmgcr, Hpd,
Dusp6, Celf1, Rsrp1, Nit2, C1s1, Slc38a2, Nat8f1, Cmah, Vegfa, Ifi27, Errfi1, Wbp1l, Mgst1, Abcd3, Otc, Sqle, Serpina7, Pipox, Qdpr, Akr1c6, Thrsp, Aldob, Gm9104, mt-Nd2, Cln8,
Mup3, mt-Nd5, Igfbp2, mt-Nd3, Rdh9, Hamp, Ssr3, Cfhr4, Fgg, Ccnl2, Atp5mg, Atp5pf, Ppp1r3b, Sds, mt-Nd1, Zranb1, Uroc1, Itih4, Pck1, Ulk1, Hal, Rpl17-ps9, Pgk1-rs7, Hcn3, Rarres2,
Apoc1, Adk, Dhcr7, Ttc38, Hmgcs1, Cfhr2, Serpinc1, Ppp2r5e, Nudt19, Pdia6, Ca14, Tbc1d24, Gm13835, GM20721, mt-Cytb, Elovl6, Hnrnpa3, Gm12254, Luc7l2, Smim10l1, Zc3h11a, Glud1, Alad, Idi1, Nrbp2,
Gsta3, Picalm, Miga1, Ca8, Mup14, Cyp4a14, Rnf169, Gm5641, Sult2a8, Slco1a4, Cebpa, Derl2, Insig1, Slc17a3, Crat, Rad54l2, B2m, Ivns1abp, Ca3, Hspb8, Paqr9, Scarb2, Ndufaf4, Dnajc3, Hykk,
Maob, Sap18, Chrna4, Cyp2a22, Rida, Tmem256, Ttc23, Lipc, Pah, Atp6-ps, Azgp1, Tmem106b, Chp1, Eif4ebp3, Mbl2, Rnf103, Acsm3, Ddt, Gfra1, Hao2, Hhex, Hamp2, Arf6, Acadl, G0s2,
Got1, Cep85, Oaf, Mlxipl, Asgr1, Sephs2, Slc7a2, Slc25a25, Smoc1, Mat1a, Ephx2, Gm10288, Bzw1, Pecr, Acss2, Stard4, Slc6a13, Apoa5, Tob1, Mpc2, Hmgb1, Pdhb, Shmt1, Baiap2l1, Per1,
Slc29a1, Srsf1, Srebf1, Me1, Ptms, Ces3a, Prxl2a, Mrfap1, Osbpl1a, Acat3, Fgl1, Ahcy, Il1r1, Acbd5, Set, Lactb2, Tcea3, H2-Q10, Ptma, Fh1, Akr1c20, Apoc2, Ttr, Rhobtb1, Ppia,
Rnase4, Slc25a51, Sult1a1, Mmd2, Rpl10-ps1, Adh1, C4bp, Cd81, Glt1d1, Pctp, Mup20, Sdc2, Pls3, Fgb, Tmed5, Gstt1, Fasn, Pank1, Slc25a44, Fmo5, Ndufab1, Tlcd1, Sec62, Fads1, NAT6,
Slc37a4, Orm1, Cyp2b13, Plin4, Cyp3a25, Cyp2b9, Lect2, Hp, Gm9843, Acly, Cyp3a59, Xiap, Mtrnr2l7, Cela1, Apoc2l, Cnbp, Pklr, Rps27a-ps3, Cdo1, Coq10b, Mid1ip1, Fxyd1, Map3k5, Acsl4, Ifitm3,
Uox, mt-Co1, Tat, Dgat2, Sdc1, Kng1, Cps1, Ambp, Hibadh, Gm10053, H1f0, Msmo1, Eci2, Arg1, Ghr, Aadac, Srsf5, Mttp, Hbb-bs, Echdc2, Aars1, Slco1b2, Atp5pd, Tns1, Slc25a47,
GM28046, Cyp17a1, Etfb, Gls2, Ciart, Setdb2, Gm8355, Nnt, Tkfc, Hsd17b7, Epas1, Gstm6, Cyp3a11, Zfand6, Lrg1, Sgk2, Tmed2, Apcs, Cyp39a1, Nnmt, Bhmt, Trp53inp2, Fdps, Mfsd2a, Gpt2,
Apoh, Apoc4, Dnaja1, Fkbp5, Fads2, Ap3m1, Ang, Atp5f1e, mt-Nd6, Tmem25, Sra1, Slc27a2, Grn, Slc25a22, Cycs, Slco1a1, Mprip, Pcyt2, Me3, Slc38a4, Hnrnph1, Gnmt, Agt, Gm29216, Serpina3m,
Id2, Ndufa8, Atf5, Pnpla7, Mtss1, Hsd17b13, Hba-a1, Zfp970, Atp1b1, Ell2, Klf13, Hao1, Cyp2d40, Cyb5r3, Rpl10-ps3, Ndufv2, Tef, Fmo2, Fkbp4, Hc, RP24-560O24, Vnn1, Hs3st3b1, Cd164, Csad,
Phyh, Khk, Mafg, Plin2, Noct, Cyp51, Eno1, Klf10, Atf4, Acox1, Alb, Klkb1, Megf9, H2-Q1, Il1rap, Gys2, Pglyrp2, Selenop, Glul, Tob2, Mknk2, Amdhd1, Ifitm2, Hacd2, Acaa1b,
Ces1d, Acmsd, Arhgef26, Naa50, St6galnac6, Tial1, Slc10a1, Gm4952, Slc22a30, Hgd, Dbi, Aspg, Man2a1, Ptges3, Mast3, Cox6c, Inmt, Apoc3, Slc16a10, Pygl, Kynu, Foxa3, Alas1, mt-Co2, Gpam,
Sc5d, Sult2a7, mt-Nd4, Ctsl, Kng2, Wsb1, Glo1, Clec2d, Ass1, Rapgef4, Pnn, Zfand4, Anks4b, Fgf1, Zbtb16, Herpud1, Raph1, Ugt1a5, Mt1, Ppargc1a, Hsdl2, Azin1
